# PTGER4 knockdown 96h PC3

Organism: Homo sapiens
Source: Enrichr library L1000 Kinase and GPCR Perturbations
Set type: genes differentially expressed after knockdown, knockout, mutation or overexpression of the named gene
Resource: https://clue.io/

Up-regulated or higher (300):
OR7A17, COQ7, SLC19A4P, LOC100131510, SPTBN5, SLC39A9, E2F2, FGF16, SLC66A3, KRTAP5-9, SLC5A2, ADAM20, RPL23, PMFBP1, NEUROD2, MMRN2, LYZL6, SEMA4G, ESRRB, NUDT7, GCK, OR1G1, PSG11, MUSK, HAO2,
SSX7, KIR2DS1, PCDH12, SP3P, LY6G6E, FHL5, AGRP, RCVRN, NPVF, HNF4A, USP29, MYO3A, CLOCK, PIK3C2G, XCL1, SMG6, EXO5, CATSPERZ, PTPRB, HIP1R, ARHGEF15, LOC284244, MPP3, AVP, FKBP6,
ADTRP, AFF2, DRP2, NAALADL1, CDKN2A-AS1, MYCT1, EPM2A, RAD54L2, LOC257152, SLC6A13, PDK2, NOVA2, ASCL3, DGCR11, KIR3DS1, MTMR10, TREH, CYLC1, CST8, KIR2DL1, NXF2, CDC25C, MSH4, DNM2, MYO15A,
PRDM16, PKLR, SLC22A2, FAM153A, SPIN2A, KIR3DL1, GABRA3, PANK3, TNFRSF13B, NOS1, KHK, CNTN2, GJC2, C14ORF56, H2BC13, ABTB2, ZNF710, B3GALT5, LY9, KIR2DS4, TSPAN15, PBRM1, UBOX5, TEX13B, GH1,
HR44, GLRA1, PRAMEF10, GFRA3, LOC100134713, OR3A3, DCAF11, ESR2, SH2D3C, TNK1, NCKAP1, KCNA1, TACR1, P2RY4, HOXB8, SLC25A5, TEK, TNFRSF9, RARB, GFM1, PIR, CD22, LGMN, GUCY1A2, TRPV5,
FBXW10B, SPAG11A, PKDREJ, HYDIN, KIR2DS5, INPP5K, STAB2, KIR2DL2, ARFGEF2, BAZ2A, SLC34A1, GPX5, RGS6, PRODH2, PHLDB1, ALX3, RRH, ANGPT4, ICOSLG, CLEC4M, RPL29, GAB1, GRIN1, KMT2D, TAAR3P,
KEAP1, OPRD1, APOL5, DIPK2B, PLLP, KRT38, FSTL4, BAZ1B, H2AX, KEL, PRDM11, RPL13A, LMTK1, PLA2G2E, KLHL35, OR1D2, CNOT6, LUZP4, RASGRP2, GML, GH2, PMM1, KLHL25, PCDHGA9, KIR2DL3,
SLC9A3, PIEZO2, AVPR1A, POMP, SCN10A, FRAS1, CCKAR, BTRC, KIR2DS2, HOXA5, RNASE1, KRT85, ACR, DOCK9, HLA-DOA, ERICH1, GRIA4, KCNQ3, TAS2R4, HNF1B, PRPF40A, H2AP, VWA7, NPHP4, ZFP69B,
MAP3K19, ATXN8OS, KDM5C, GABRR2, PTCH2, GPR12, IFNA21, EIF3E, DISC1, ADRA1A, MYCL, MC2R, GDF11, AVPR1B, PDZD7, GRN, GUCY2D, PVT1, SNN, ACTL7B, ARHGEF11, ESS2, RNF126P1, KRT33B, BUD31,
ADAM5, KRT32, ATP1B2, SMG7-AS1, GOLGB1, ZC3H7B, UCP1, SLC22A6, COL8A2, PCDHA3, SRSF3, IL22, GPR31, CCDC9, AKAP3, LOC729164, NDRG4, LLGL1, EFCC1, ROBO4, TFDP3, KCNA2, DEFB126, A4GNT, PYGO1,
DAB1, PEAK1, HLA-DRB6, GRIP2, TRGV5, HOXA4, ODF1, BTNL3, HIVEP3, GBX1, KANK3, SREBF2, WNT6, PRAMEF12, NFATC4, KRT35, EFNB1, PACC1, PCDHB1, TCF20, MCF2, POU3F1, TNFSF18, RENBP, ULK4,
CASR, GPR75, APBA1, SPAG5, YWHAH-AS1, TPT1P8, MTOR, ABCD3, ECE2, PRR34, COMT, SSX5, RNF17, LOC100131825, MINAR1, SUGP1, GUCY1B2, OR2H2, NR5A1, ADPRH, HOXA2, SMAD5-AS1, PRKACG, SCLY, BRS3

Down-regulated or lower (300):
ABCB11 ABI2 ACOXL ACSM1 ADAMTS20 ADGB ADGRV1 ADRA1B AGBL3 AKIRIN2-AS1 AMELY ANKMY1 ANKRD36BP2 ANKS1B ANP32A-IT1 AP4E1 AP4S1 ARL4D ARMC9 ASB4 ATP5F1D B4GALT7 BET1L BLZF1 BMP3
BPESC1 BPNT1 BTBD7 C5AR2 CATR1 CATSPERB CCDC144A CCDC40 CCDC57 CD63 CDK5R2 CDY1 CEP290 CEP41 CFAP46 CFAP68 CHRNB4 CLCA3P CNOT3 CPLANE1 CPLX2 CYP20A1 CYP2R1 DCAF13 DDR1-DT
DDX28 DLGAP2 DMC1 DNAH7 DNAI7 DUX4L8 E2F3 EEF1B2 EFCAB6 EIF2B2 EIF2S2 EIF3F ELL EMC1 ENO1 EPO EXOC7 EXOSC1 FAM135A FAM204A FAM224A FAM66D FBXO22 FBXO4 FLJ21369
FLT1 FTL GARNL3 GIT2 GLRA3 GNAT3 GNPDA1 GOLGA2P5 GP5 GP6 GPR85 GTPBP10 H2BC17 H4C13 H4C2 H4C6 HNRNPA1 HNRNPA3P1 HRH4 HS3ST3B1 HTR1E HTR2A HTR7P1 HUNK ICAM5
ID2B IFNA8 IGH IGSF9B IL5RA IMPG1 IMPG2 IPO9 ITGB1 JAK3 KCNH6 KCNV1 KIF24 KLF17P1 KLK15 KNL1 KRT18 L2HGDH L3MBTL1 LAMP1 LCOR LILRA3 LILRB2 LINC00837 LOC100127886
LOC100130354 LOC100287387 LOC100287483 LOC100505960 LOC1720 LOC57399 LONP1 LRIT1 LRRC2 MAGEB3 MAML3 MBOAT7 MBTD1 MCF2L2 MCPH1 MCTP2 MED16 MED9 METTL2B MGC13053 MGC4859 MINDY2 MLNR MORC1 MROH9
MRPS11 MRPS30 MSH3 MTMR7 MYCNOS MYH15 MYO7B NAG18 NCBP1 NDUFA5 NDUFAF7 NFX1 NOX3 NPHP1 NR2E3 NRDE2 NUMB OPRM1 OR2W1 OR3A1 OR3A2 OR7E87P OTUD4 PADI4 PCDH11X
PCDH11Y PCDHA10 PCDHB8 PCDHGB6 PCNX1 PDC PDE6C PDIA4 PHAF1 PHB2 PHC3 PIK3CG PNLIPRP2 PPEF2 PPIA PREX2 PRKAA2 PRO2964 PRPF38B PTGDR2 PTGFR PTH PTPRJ PTTG2 PURG
RAB28 RAD52 RARS2 RBMY2FP RFPL1 RFPL3S RFX1 RHEB RNF2 RPA1 RPA2 RPL10 RPL10A RPL12 RPL18 RPL3 RPL35 RPL5 RPL7 RPN1 RPS6 RPS8 S1PR2 SAP30 SBNO1
SCIN SEH1L SERGEF SIRT4 SLC18A1 SLC25A31 SLC4A10 SLC4A5 SLC9A7 SMIM2 SNHG3 SNRPN SPATA31F2P SPO11 SRPRB ST8SIA3 STAMBPL1 STAT2 STMN3 STT3A SYCE1L TAS2R14 TBL1Y TBR1 TEP1
TEX12 TEX13A TIGD6 TIMELESS TIMM17A TLL1 TLL2 TLX2 TMEM156 TPI1 TRMT44 TRMT61A TRPC5 TSR3 TTTY2 UBA52 UBE2J1 UNC13A UROD USH2A USP22 USP49 USP53 UTF1 VCPIP1
VENTXP1 VEZT VHL VPS53 ZBP1 ZFAND3 ZNF132 ZNF157 ZNF214 ZNF234 ZNF277 ZNF343 ZNF355P ZNF407 ZNF41 ZNF440 ZNF480 ZNF484 ZNF492 ZNF549 ZNF674 ZNF695 ZNF787 ZNF80 ZXDB
